VE-821
Homo sapiens, Enrichr library Proteomics Drug Atlas 2023

Set type: proteins whose abundance changes after treatment with a compound
Resource: https://www.nature.com/articles/s41587-022-01539-0

Up-regulated or higher (149):
- ACSL5 (acyl-CoA synthetase long chain family member 5)
- ACVR1B (activin A receptor type 1B)
- ACVR2A (activin A receptor type 2A)
- ADAM19 (ADAM metallopeptidase domain 19)
- ADGRG1 (adhesion G protein-coupled receptor G1)
- ANKRD22 (ankyrin repeat domain 22)
- ANO1 (anoctamin 1)
- APLP2 (amyloid beta precursor like protein 2)
- APOB (apolipoprotein B)
- APOE (apolipoprotein E)
- APP (amyloid beta precursor protein)
- AREG (amphiregulin)
- ASNS (asparagine synthetase (glutamine-hydrolyzing))
- ATP13A2 (ATPase cation transporting 13A2)
- B4GALT5 (beta-1,4-galactosyltransferase 5)
- BHLHE40 (basic helix-loop-helix family member e40)
- BMP4 (bone morphogenetic protein 4)
- BMPR1A (bone morphogenetic protein receptor type 1A)
- CALCOCO2 (calcium binding and coiled-coil domain 2)
- CD63 (CD63 molecule)
- CDT1 (chromatin licensing and DNA replication factor 1)
- CEBPB (CCAAT enhancer binding protein beta)
- CENPT (centromere protein T)
- CLDND1 (claudin domain containing 1)
- CLK1 (CDC like kinase 1)
- CPVL (carboxypeptidase vitellogenic like)
- DAP (death associated protein)
- DDIT4 (DNA damage inducible transcript 4)
- DHRS2 (dehydrogenase/reductase 2)
- EPHA4 (EPH receptor A4)
- ERN1 (endoplasmic reticulum to nucleus signaling 1)
- F13A1 (coagulation factor XIII A chain)
- F2RL1 (F2R like trypsin receptor 1)
- FAM107B (family with sequence similarity 107 member B)
- FAT1 (FAT atypical cadherin 1)
- FGB (fibrinogen beta chain)
- FGF19 (fibroblast growth factor 19)
- FGFR4 (fibroblast growth factor receptor 4)
- FN1 (fibronectin 1)
- FTH1 (ferritin heavy chain 1)
- FTL (ferritin light chain)
- GALNS (galactosamine (N-acetyl)-6-sulfatase)
- GAS6 (growth arrest specific 6)
- GDF15 (growth differentiation factor 15)
- GINM1 (glycosylated integral membrane protein 1)
- GPT2 (glutamic--pyruvic transaminase 2)
- GRN (granulin precursor)
- GTPBP2 (GTP binding protein 2)
- H1-0 (H1.0 linker histone)
- HMGCR (3-hydroxy-3-methylglutaryl-CoA reductase)
- HRH1 (histamine receptor H1)
- HSPA13 (heat shock protein family A (Hsp70) member 13)
- IFITM3 (interferon induced transmembrane protein 3)
- IFNGR1 (interferon gamma receptor 1)
- IGSF8 (immunoglobulin superfamily member 8)
- IL10RB (interleukin 10 receptor subunit beta)
- IL13RA1 (interleukin 13 receptor subunit alpha 1)
- IL6ST (interleukin 6 cytokine family signal transducer)
- ITM2B (integral membrane protein 2B)
- ITM2C (integral membrane protein 2C)
- JAG1 (jagged canonical Notch ligand 1)
- KANK3 (KN motif and ankyrin repeat domains 3)
- KCNN4 (potassium calcium-activated channel subfamily N member 4)
- LAPTM4A (lysosomal protein transmembrane 4 alpha)
- LDLR (low density lipoprotein receptor)
- LRP10 (LDL receptor related protein 10)
- LRP12 (LDL receptor related protein 12)
- MAN2C1 (mannosidase alpha class 2C member 1)
- MAP1LC3B2 (microtubule associated protein 1 light chain 3 beta 2)
- MAP3K1 (mitogen-activated protein kinase kinase kinase 1)
- MFAP3 (microfibril associated protein 3)
- MFGE8 (milk fat globule EGF and factor V/VIII domain containing)
- MPZL2 (myelin protein zero like 2)
- MRPL58 (mitochondrial ribosomal protein L58)
- MYRF (myelin regulatory factor)
- NAV3 (neuron navigator 3)
- NBR1 (NBR1 autophagy cargo receptor)
- NCOA4 (nuclear receptor coactivator 4)
- NDFIP1 (Nedd4 family interacting protein 1)
- NDFIP2 (Nedd4 family interacting protein 2)
- NIBAN1 (niban apoptosis regulator 1)
- NR4A1 (nuclear receptor subfamily 4 group A member 1)
- NR4A2 (nuclear receptor subfamily 4 group A member 2)
- NRP1 (neuropilin 1)
- OSMR (oncostatin M receptor)
- PAH (phenylalanine hydroxylase)
- PAQR7 (progestin and adipoQ receptor family member 7)
- PCDHGA10 (protocadherin gamma subfamily A, 10)
- PCK2 (phosphoenolpyruvate carboxykinase 2, mitochondrial)
- PDE2A (phosphodiesterase 2A)
- PLD3 (phospholipase D family member 3)
- PLEKHB2 (pleckstrin homology domain containing B2)
- PRNP (prion protein (Kanno blood group))
- PSAP (prosaposin)
- PTPRD (protein tyrosine phosphatase receptor type D)
- PTPRF (protein tyrosine phosphatase receptor type F)
- PTPRS (protein tyrosine phosphatase receptor type S)
- PTTG1IP (PTTG1 interacting protein)
- RAB36 (RAB36, member RAS oncogene family)
- RBCK1 (RANBP2-type and C3HC4-type zinc finger containing 1)
- RBP1 (retinol binding protein 1)
- RNF13 (ring finger protein 13)
- RNF149 (ring finger protein 149)
- RNF167 (ring finger protein 167)
- RYK (receptor like tyrosine kinase)
- SDCBP (syndecan binding protein)
- SERINC1 (serine incorporator 1)
- SERINC3 (serine incorporator 3)
- SERINC5 (serine incorporator 5)
- SERPINE1 (serpin family E member 1)
- SLC1A4 (solute carrier family 1 member 4)
- SLC1A5 (solute carrier family 1 member 5)
- SLC2A1 (solute carrier family 2 member 1)
- SLC38A1 (solute carrier family 38 member 1)
- SLC38A2 (solute carrier family 38 member 2)
- SLC38A7 (solute carrier family 38 member 7)
- SLC4A2 (solute carrier family 4 member 2)
- SLC6A17 (solute carrier family 6 member 17)
- SLC7A1 (solute carrier family 7 member 1)
- SLC7A11 (solute carrier family 7 member 11)
- SLFN5 (schlafen family member 5)
- SPINT2 (serine peptidase inhibitor, Kunitz type 2)
- SQSTM1 (sequestosome 1)
- STEAP1 (STEAP family member 1)
- STEAP2 (STEAP2 metalloreductase)
- SYT1 (synaptotagmin 1)
- TACSTD2 (tumor associated calcium signal transducer 2)
- TAX1BP1 (Tax1 binding protein 1)
- TIMP1 (TIMP metallopeptidase inhibitor 1)
- TM7SF3 (transmembrane 7 superfamily member 3)
- TMEM106B (transmembrane protein 106B)
- TMEM185B (transmembrane protein 185B)
- TMEM200A (transmembrane protein 200A)
- TMEM248 (transmembrane protein 248)
- TMEM51 (transmembrane protein 51)
- TMEM59 (transmembrane protein 59)
- TNFRSF10B (TNF receptor superfamily member 10b)
- TNFRSF10D (TNF receptor superfamily member 10d)
- TNFRSF1A (TNF receptor superfamily member 1A)
- TNFRSF21 (TNF receptor superfamily member 21)
- TSPAN3 (tetraspanin 3)
- TSPAN5 (tetraspanin 5)
- TTYH2 (tweety family member 2)
- UBL3 (ubiquitin like 3)
- UGCG (UDP-glucose ceramide glucosyltransferase)
- ULBP1 (UL16 binding protein 1)
- UPP1 (uridine phosphorylase 1)
- ZEB1 (zinc finger E-box binding homeobox 1)
- ZFP36L1 (ZFP36 like 1 zinc finger CCCH-type)

Down-regulated or lower (149):
- ADGRF1 (adhesion G protein-coupled receptor F1)
- AKAP12 (A-kinase anchoring protein 12)
- ALDH1A3 (aldehyde dehydrogenase 1 family member A3)
- ANKRD2 (ankyrin repeat domain 2)
- ANLN (anillin, actin binding protein)
- APBB1 (amyloid beta precursor protein binding family B member 1)
- APOBEC3B (apolipoprotein B mRNA editing enzyme catalytic subunit 3B)
- APOBEC3D (apolipoprotein B mRNA editing enzyme catalytic subunit 3D)
- ARHGAP29 (Rho GTPase activating protein 29)
- ARHGEF28 (Rho guanine nucleotide exchange factor 28)
- ARHGEF40 (Rho guanine nucleotide exchange factor 40)
- ASPM (assembly factor for spindle microtubules)
- BAIAP2 (BAR/IMD domain containing adaptor protein 2)
- BCAM (basal cell adhesion molecule (Lutheran blood group))
- BRIP1 (BRCA1 interacting DNA helicase 1)
- BUB1B (BUB1 mitotic checkpoint serine/threonine kinase B)
- CAND2 (cullin associated and neddylation dissociated 2 (putative))
- CARD19 (caspase recruitment domain family member 19)
- CAV1 (caveolin 1)
- CCDC158 (coiled-coil domain containing 158)
- CCNA2 (cyclin A2)
- CCNB2 (cyclin B2)
- CCNE2 (cyclin E2)
- CDC6 (cell division cycle 6)
- CDCA5 (cell division cycle associated 5)
- CDK14 (cyclin dependent kinase 14)
- CECR2 (CECR2 histone acetyl-lysine reader)
- CENPM (centromere protein M)
- CENPP (centromere protein P)
- CETN1 (centrin 1)
- CLSPN (claspin)
- CNTLN (centlein)
- CPEB3 (cytoplasmic polyadenylation element binding protein 3)
- CREBZF (CREB/ATF bZIP transcription factor)
- CTNNAL1 (catenin alpha like 1)
- CYB5A (cytochrome b5 type A)
- CYP1A1 (cytochrome P450 family 1 subfamily A member 1)
- CYP24A1 (cytochrome P450 family 24 subfamily A member 1)
- DDN (dendrin)
- DEPDC7 (DEP domain containing 7)
- DHRS3 (dehydrogenase/reductase 3)
- DIAPH3 (diaphanous related formin 3)
- DONSON (DNA replication fork stabilization factor DONSON)
- DTL (denticleless E3 ubiquitin protein ligase adapter)
- DUOX1 (dual oxidase 1)
- ELF3 (E74 like ETS transcription factor 3)
- EPN3 (epsin 3)
- ETAA1 (ETAA1 activator of ATR kinase)
- EXO1 (exonuclease 1)
- F3 (coagulation factor III, tissue factor)
- FAM111B (FAM111 trypsin like peptidase B)
- FAM117A (family with sequence similarity 117 member A)
- FAM124A (family with sequence similarity 124 member A)
- FAM161A (FAM161 centrosomal protein A)
- FASTK (Fas activated serine/threonine kinase)
- FCHO1 (FCH and mu domain containing endocytic adaptor 1)
- FNIP1 (folliculin interacting protein 1)
- FOXM1 (forkhead box M1)
- FSD1L (fibronectin type III and SPRY domain containing 1 like)
- GDA (guanine deaminase)
- GID8 (GID complex subunit 8 homolog)
- HCFC2 (host cell factor C2)
- HELB (DNA helicase B)
- HERC3 (HECT and RLD domain containing E3 ubiquitin protein ligase 3)
- HGH1 (HGH1 cochaperone)
- HHEX (hematopoietically expressed homeobox)
- HMMR (hyaluronan mediated motility receptor)
- HNRNPU (heterogeneous nuclear ribonucleoprotein U)
- HOXA10 (homeobox A10)
- ID1 (inhibitor of DNA binding 1)
- KIF11 (kinesin family member 11)
- KIF22 (kinesin family member 22)
- LCP1 (lymphocyte cytosolic protein 1)
- LMX1B (LIM homeobox transcription factor 1 beta)
- LRRC58 (leucine rich repeat containing 58)
- LTBP3 (latent transforming growth factor beta binding protein 3)
- MASTL (microtubule associated serine/threonine kinase like)
- MB21D2 (Mab-21 domain containing 2)
- MCAM (melanoma cell adhesion molecule)
- MCFD2 (multiple coagulation factor deficiency 2, ER cargo receptor complex subunit)
- MEGF6 (multiple EGF like domains 6)
- MELK (maternal embryonic leucine zipper kinase)
- METAP2 (methionyl aminopeptidase 2)
- MPRIP (myosin phosphatase Rho interacting protein)
- MYBL2 (MYB proto-oncogene like 2)
- MYL9 (myosin light chain 9)
- NADK (NAD kinase)
- NCOA1 (nuclear receptor coactivator 1)
- NENF (neudesin neurotrophic factor)
- NES (nestin)
- NFE2L3 (NFE2 like bZIP transcription factor 3)
- NFKBIA (NFKB inhibitor alpha)
- NMNAT3 (nicotinamide nucleotide adenylyltransferase 3)
- NRIP1 (nuclear receptor interacting protein 1)
- OTULINL (OTU deubiquitinase with linear linkage specificity like)
- PACSIN1 (protein kinase C and casein kinase substrate in neurons 1)
- PAG1 (phosphoprotein membrane anchor with glycosphingolipid microdomains 1)
- PCBD1 (pterin-4 alpha-carbinolamine dehydratase 1)
- PCLAF (PCNA clamp associated factor)
- PKMYT1 (protein kinase, membrane associated tyrosine/threonine 1)
- PLCL2 (phospholipase C like 2)
- POMGNT2 (protein O-linked mannose N-acetylglucosaminyltransferase 2 (beta 1,4-))
- PTGES (prostaglandin E synthase)
- PTTG1 (PTTG1 regulator of sister chromatid separation, securin)
- RAD51 (RAD51 recombinase)
- RARG (retinoic acid receptor gamma)
- RASSF2 (Ras association domain family member 2)
- RETREG1 (reticulophagy regulator 1)
- RHOBTB3 (Rho related BTB domain containing 3)
- RILPL2 (Rab interacting lysosomal protein like 2)
- RND3 (Rho family GTPase 3)
- RRM2 (ribonucleotide reductase regulatory subunit M2)
- SACK1D (scaffolding CK1 anchoring protein D)
- SEMA4B (semaphorin 4B)
- SGSH (N-sulfoglucosamine sulfohydrolase)
- SLC66A2 (solute carrier family 66 member 2)
- SMAD1 (SMAD family member 1)
- SMAD2 (SMAD family member 2)
- SMAD3 (SMAD family member 3)
- SORL1 (sortilin related receptor 1)
- SPC25 (SPC25 component of NDC80 kinetochore complex)
- SUSD2 (sushi domain containing 2)
- SYN1 (synapsin I)
- SYTL3 (synaptotagmin like 3)
- TCF12 (transcription factor 12)
- TCF3 (transcription factor 3)
- TDRKH (tudor and KH domain containing)
- TK1 (thymidine kinase 1)
- TMEM160 (transmembrane protein 160)
- TNS1 (tensin 1)
- TP73 (tumor protein p73)
- TPD52L1 (TPD52 like 1)
- TPM2 (tropomyosin 2)
- TPX2 (TPX2 microtubule nucleation factor)
- TRAF3IP2 (TRAF3 interacting protein 2)
- TRIB1 (tribbles pseudokinase 1)
- TYMS (thymidylate synthetase)
- TYSND1 (trypsin like peroxisomal matrix peptidase 1)
- UCK2 (uridine-cytidine kinase 2)
- UHRF1 (ubiquitin like with PHD and ring finger domains 1)
- UNC13D (unc-13 homolog D)
- UTRN (utrophin)
- VSIR (V-set immunoregulatory receptor)
- WSB2 (WD repeat and SOCS box containing 2)
- ZMYND19 (zinc finger MYND-type containing 19)
- ZNF28 (zinc finger protein 28)
- ZNF658 (zinc finger protein 658)
- ZNF670 (zinc finger protein 670)
- ZRANB1 (zinc finger RANBP2-type containing 1)
